Organism: Homo sapiens
Source: Harmonizome dataset CMAP Signatures of Differentially Expressed Genes for Small Molecules
Set type: small molecule perturbation
Association: gene-small molecule associations by differential expression of gene following small molecule perturbation
Measurement: gene expression by microarray

Increased expression (99):
WHR1, TMPO, ATP2C1, KLHL7, H4C11, DNASE1L1, KLHL18, ATAT1, OVGP1, RAP1GAP, FTH1P5, CLIC4, TINF2, MECP2, PIP4K2C, POR, DPY19L1, CEACAM5, GTF3C1, RECK, PIBF1, RNF2, RUSF1, PARP16, CLCN7,
HBS1L, LZTFL1, NFYA, MRE11, CBLL1, SUGP2, AGGF1, PIK3CB, EDEM3, GK, MBIP, TRD, PIDD1, PPP4R3A, ROBO4, CS, STN1, NUDT2, KIFAP3, CREBZF, BBX, HTT, CITED2, PTGDS, LINC03124,
AAK1, ZNF335, PRKAR1A, IL13RA1, TERF1, SAG, PLCD1, PLPP1, CEP170, BRAP, SPDEF, EPS15, RAD17, YKT6, SEC31A, P4HB, LRCH4, MAP2K2, CREM, TSFM, NUP98, JAG1, SECISBP2L, PFDN4, YIPF4,
MTOR, SMO, ARFGAP3, ETV5, SCAMP1, TTLL4, RB1, ADK, FBXO42, CLIC5, TVP23B, SAFB2, ARHGAP4, TBCE, KPNA1, MPDU1, FBXO31, TSR1, TMT1A, SLC7A11, PMS2P3, AK1, NOP16, RBM19

Decreased expression (98):
ABCF3, ACSL5, ADGRE5, ADM, ANKRD11, APBB3, APH1B, ASB13, ATF3, ATXN2, BCL7B, C11orf68, C3, C6orf47, CBR1, CD151, CD302, CD83, CDKN1A, CHRNB2, CHST5, CNP, COMMD10, COPS7B, COQ4,
CXCL8, DAO, DCPS, DDIT4, DEF8, DENND5A, DHDDS, DPH2, DRAM1, ELP4, EXD2, EXOSC9, FAM222B, FANCE, GIT1, GOLGA3, GOLPH3L, GORASP1, GTF3C5, HP, IER3, IL2RG, ILK, IMPDH1, INO80D,
INPPL1, KCTD20, KIAA0753, KLF10, KRI1, LOC642236, LONRF3, LRP3, MAPK3, MED15, MED22, MNAT1, MX2, MYLIP, NCF1C, NOTCH1, NUBP2, OCEL1, PAK1IP1, PCSK7, PDSS2, PKMYT1, PMM1, PUDP, RAD54L,
RGL2, RRAGA, SCN10A, SELP, SEMA4A, SFMBT1, SNX15, SP140L, ST3GAL5, STAG3L1, STEAP3, STRA13, TDP1, TEX30, TGFBRAP1, TMEM127, TOPORS, TRAIP, TRIM8, UTP11, VASP, WNT10B, ZNF654

Set: miconazole-1977
